Set: Budipine
Species: Homo sapiens
Database: Enrichr library LINCS L1000 Chem Pert Consensus Sigs
Set type: genes differentially expressed after treatment with a drug or compound
Resource: https://maayanlab.cloud/sigcom-lincs/#/Download

Up-regulated or higher (245):
WT1, IKZF1, NKG7, GJA1, LXN, HERC1, CCL5, KRT17, MCM6, ADAM8, FXYD6, TUBB4B, PTTG1, CLIC3, GZMB, UCHL1, ELANE, KRT7, ADGRL4, IGFBP4, CPS1, ESR1, TDO2, EGFL6, FCGR3B,
ATP1A2, TMEM176B, IFI27, S100P, AGTR1, ADD1, CHI3L1, C1QB, SLC20A1, C2CD5, IRS2, RNASE1, GZMH, AMDHD2, TRAPPC3, C1QA, SEMA6A, ADO, TYROBP, SPDEF, RAC1, GALNT1, ITGAM, ANXA13, PRTN3,
TIMM8B, LDOC1, PTN, FRZB, WDTC1, SCG5, TNNT1, CANT1, CLC, PCNA, MPDZ, LDB2, PJA1, VDAC1, NDUFS2, S100A8, SOX17, SMYD3, RAB8A, KLK6, QSOX1, CEACAM5, KCNE4, FKBP11, VAMP1,
KLRK1, PCOLCE, KLHDC10, TNNI1, PON2, TSPAN13, CCNF, NPRL2, PRC1, SPON1, CDH11, MYBPC1, GALC, CDC20, PMP22, GNG11, LAMP5, IER5, TPPP3, TCN1, CXCL13, PTPRN2, DNAJA3, JPT1, TTYH1,
CCL8, NAIP, TIMP3, HMGB3, RIN2, HEY1, FMOD, BASP1, CUTA, EPYC, DPY19L1, S100A9, CDH5, DMXL2, CD93, CD63, ZDHHC11, MLPH, MLC1, PDLIM3, CX3CR1, COL5A2, COLEC12, PRSS3, RGS4,
MLLT11, CCNB1, GZMK, STMN4, KRT14, MCM2, CDKN2A, COG7, MMP9, KIF1A, PARP8, MEIS1, NPIPB3, ATG3, PRF1, COL3A1, SLC6A1, FAP, IGHMBP2, KLHL41, JMJD6, SCGB2A1, CD200, TFPI, GZMA,
TTN, ADGRE5, COL6A3, ASXL2, RAMP1, SPARCL1, MAF, SCGB2A2, ITGAE, TARP, COL10A1, MYRF, ZWINT, MXRA7, XCL1, TNFSF4, HEY2, OPN3, NRCAM, ABCA2, PPP1R16B, CEACAM6, SAMSN1, CD8A, CCND2,
ENPP1, TMEM176A, COL11A1, PLAU, DDAH1, CSF2RB, FCGR2A, NR2F1, GOLGA8H, MRPL9, TYMS, VCAM1, ST6GALNAC2, ENC1, ATP5ME, AQP1, DSP, KLRD1, NNMT, LPCAT1, GRIA2, ZNF638, CHN1, HSPA1A, ADIRF,
MAMLD1, CTBP2, DOCK4, PTS, TLE1, NOTCH1, MAEA, VDAC3, ENPEP, DNAJC12, APLNR, MARCKSL1, GAPDH, DNALI1, SLC75A1, CNOT4, WASL, MPPED2, FANCL, GPM6B, TCAF1, LRRC17, FZD10, GNLY, CD14,
SCGB1D2, IGF1, GUSB, CD36, NFATC3, BGN, STAB1, SFN, CD320, PCDH9, TNFAIP6, KRT18, PGAM1, CCL2, SRGN, MAP7, TIMP1, B4GALT5, DUSP11, CST7

Down-regulated or lower (240):
CYP4B1, PARL, RHOBTB3, ABCC5, RBPMS, ADGRE1, DDIT4, LTBP3, SERP1, GSTA1, PSMD10, MOAP1, CITED2, SLC35A3, DYNLT3, FOSB, TBC1D16, GSDME, INPP5F, MAGEA6, LCN2, FGG, FOS, RCAN1, ADAM10,
OSMR, SFRP1, MKNK2, SLC19A2, AK4, TSPYL5, IMPA2, PTBP3, MDFIC, PPP1R2, NRIP3, NPC2, ZNF395, YIPF5, ALDH3B2, REEP5, CDKN1A, TTC3, ITGA6, SGCE, NKX2-1, RGS10, TBL1XR1, PDP1, ICAM3,
LYPLA1, SLC1A4, DHRS2, PCK2, SLC50A1, CAPG, DNAJC10, TNFAIP8, GFPT1, TRIM22, CTSH, P3H2, ZBTB18, UBXN7, MCCC1, LOX, GRAMD2B, FADS1, WFDC2, MAN2A1, UCP2, RGCC, JUN, LBH, STC1,
TYRP1, TES, ATF3, NDC1, CHAC1, ODAM, AHSG, CRYL1, CXCL2, CHEK2, IL18, CIAO3, CDH3, NUPR1, TCEAL9, TNFAIP3, KLF9, AOX1, CCNB1IP1, EXOC5, RRAGD, DHRS3, B4GALT4, S100A2, ALDOC,
GDF15, BMP4, BACE2, TIAM1, TSPAN31, TMEM45A, F3, JOSD1, PAK1, ID3, MAPKAPK3, CRYBG1, TMEM135, UBE2G2, PEX11A, MMP3, GATM, FZD6, ALCAM, MAGEA12, MOXD1, OXR1, PLA2G2A, LAMP3, CTSS,
CRK, JUNB, DSG2, DHDDS, GNPTAB, EPB41L4B, ASPH, DCXR, PIK3IP1, NCOA4, PTGS2, CCL20, AP1S2, PROM1, ZNF430, SORBS3, ME2, SESN1, ADM, TRAM1, DEFB1, AZIN1, GRB14, STXBP2, CCNA1,
ALDH2, CFB, SCGB1A1, DDX21, ITGB3, CNN3, SH3TC1, TUFT1, HACD2, CD52, SLC39A4, COBLL1, ADAT1, PER1, LTA4H, RARRES1, CD27, GADD45B, FOLR1, CXCL1, ERAP2, BIRC3, CPM, NDRG1, VWA5A,
PLEKHF2, RSL24D1, EHD4, CPD, PSAT1, TKT, MAGEA3, IDE, AFP, MYLK, ID1, RSL1D1, RBM3, APOBEC3B, BTG2, MAL, SLC3A1, PDZK1IP1, MED6, SOAT1, WIPI1, GPC3, LTF, ZFAND1, RAB38,
NDN, VTCN1, CD151, IKBKE, RCN1, ASNS, GLTP, ZMAT3, CMPK1, STK24, BCR, CLDN8, ATP6V1G1, RDH11, SLC7A8, TCEA1, CCNO, GGH, CD55, PSAP, ARFGAP3, SPINK1, RMND1, FDX1, MGLL,
ZC2HC1A, PSPH, EEIG1, CD44, CA2, SCNN1A, CORO1C, SLC4A1, MICALL1, RMDN1, SELL, SCD, PLAC8, FADS3, CD48
